GPR64 knockdown 96h HT29
Homo sapiens, Enrichr library L1000 Kinase and GPCR Perturbations

Set type: genes differentially expressed after knockdown, knockout, mutation or overexpression of the named gene
Resource: https://clue.io/

Up-regulated or higher (300):
AAAS, AAK1, ABAT, ABCC5, ACOX2, ACVR1, ADAM20, ADAMTSL4, ALDH1L1, ALG12, ALG3, AMACR, AMPD2, ANKRD26, ANP32CP, ANXA9, AOAH, APBA1, APOC4, AQP8, ARF6, ARHGAP1, ARHGAP15, ARHGAP24, ARHGAP35,
ARHGAP44, ATF7, ATG10, ATG9A, ATP6V0E1, ATP6V1G1, ATP6V1G2, BAGE, BAZ2B, BBS9, BCKDHA, BEST2, BICDL1, BICRAL, BIN3-IT1, BUD31, C22orf46P, C2orf72, CA5BP1, CALML5, CCDC7, CCDC9, CCPG1, CCT3, CD209,
CD7, CDK20, CDKL2, CEACAM5, CEP162, CFTR, CGREF1, CHM, CHMP6, CHP2, CHRNG, CIRSR, CLCN2, CLEC1A, CNDP2, CNNM2, COL11A2, COL16A1, COL2A1, CPNE7, CPQ, CXCR3, CYP3A43, DAP, DDX1,
DHDDS, DHX8, DKFZP434A062, DMAC2L, DMWD, DNAJB2, DNAJC16, DRD4, DUSP9, DYRK1B, EAPP, EBAG9, EEF1AKMT2, EIF1, EIF2AK1, EIF3H, EIF3M, EIF4G1, ELK1, EMC3, ENTPD6, EPHA3, ERBB2, EYA3, F10,
FBRS, FOXN1, FUT5, GADD45G, GFOD3P, GFRA2, GLRA2, GMPR2, GNL2, GPBP1L1, GPR27, GPT, GREB1L, GSE1, GTF3A, H2BC13, H4C5, HCG26, HDHD3, HDLBP, HEPH, HERC3, HHAT, HLA-DRB6, HNRNPC,
HOXC5, HRH2, HS6ST1, IBSP, IDE, IFI44, IFNA10, IGF2R, IGHM, JRK, KCNIP1, KCTD17, KCTD2, KIF17, KIFC3, KIN, KLF12, KLHL21, KLHL28, KRIT1, KRT37, KRT38, LFNG, LINC01711, LLGL1,
LOC100130741, MAD2L1BP, MAP2K2, MAPRE2, MBD4, MBD5, MCOLN1, MED16, MICALL2, MINK1, MLL4, MNS1, MRGBP, MTFR1, MTMR3, MVP, MYC, MYCN, MYH14, MYRIP, NAPA, NDST1, NFIB, NIPAL2, NPIPB3,
NPY1R, NUDC, NUMA1, NXPE4, OLFM1, ONECUT2, OPA3, OSBPL2, OSGIN1, P4HB, PAPPA2, PARL, PAX8, PCDH1, PCDHA10, PDCD1, PDCD4, PDE1B, PDE7B, PECAM1, PGRMC2, PIGK, PIGQ, PILRB, PKLR,
PLEK, PNMT, POLM, PPARA, PPME1, PPP1R12B, PRKAB2, PRKCE, PRKCSH, PRLR, PROC, PRPH2, PTPRU, PVR, RAB4A, RALGDS, RALGPS1, RAP1GAP, RASGRF1, REEP2, RER1, RGS10, RHO, RIPOR2, RNF208,
RPAP3, RPL14, RPL3, RPL36, RPP38, RRP12, RSRP1, SEC14L1, SEC24D, SECTM1, SEMA4G, SETD1A, SIK3, SIKE1, SIRT4, SLC17A9, SLC35A1, SLC48A1, SLC5A5, SLC6A7, SMAP1, SNAP23, SNRNP200, SP110, SRRT,
ST6GAL1, STAM2, STAMBP, STXBP3, SUCLG1, SULT1B1, SZT2, TAGLN2, TAOK1, TAOK2, TAOK3, TAT, TBX10, TBX4, TESK2, TESMIN, TGFBR1, TLR6, TMEM214, TMEM94, TNR, TOGARAM1, TRIM28, TRPM6, TSPYL4,
TTF1, TUBGCP2, TXNL4B, U2AF2, UBQLN2, UPF1, USP6, VDR, WASHC3, WBP4, WDR59, WDTC1, WNT6, WWP2, YIPF3, ZBTB18, ZBTB40, ZFTRAF1, ZKSCAN1, ZNF224, ZNF280D, ZNF286A, ZNF446, ZNF571, ZSCAN32

Down-regulated or lower (300):
PLCB1, MEFV, FOXB1, NUP107, P2RY14, HNRNPD, PAX3, NEUROG2, GZMM, TERF2, ABCC8, TNNC1, SCRT1, NOP2, ABHD14A, CSF1, CSNK2A1, SNAP25, ERCC6L, APH1A, LGALS14, LILRP2, PTPN9, DSC3, IFNA2,
DAZAP1, HOXD12, C3AR1, LAMTOR5, NPY2R, RIMS3, IHH, EIF5A2, SENP5, CDC25A, IL12RB1, FRMD1, MIS18A, CCAR2, OVGP1, RPS18, ENPP4, CSTF2, DTX2P1-UPK3BP1-PMS2P11, ANP32A, DLX4, ABCB4, LOC100507164, LZTR1, SHCBP1,
NMT2, CCDC51, ZSCAN26, DONSON, FOXN3-AS2, IL10RB, TCEA1, KRT6A, MRM1, SLC2A9, TMEM156, PRSS53, METTL18, PADI4, TMCO1, MCUB, LIMK1, UBE3C, PRORP, TGM1, MUSK, RNF216, SDHB, AKT3, GRAMD1C,
GPR20, RHBDD3, VPS45, CENPM, EXOC6B, HLF, CAVIN1, IRS4, SLC6A15, MRPL34, NUP85, SFI1, SHISAL1, COPS8, P2RY1, SLC35B1, TCP10L3, CD4, GNG13, SMR3A, TIMM22, KIF11, GBX2, LRIT1, COX10,
EGR1, LPA, AGGF1, TRO, APP, SSX1, EIF1AX, PXMP2, CNOT9, UNC93A, NPTXR, SUPT3H, SCGB1D1, ASF1B, ATP8B2, AKAP6, NTN1, SSX3, RXFP3, ZNF202, MIP, TNNI3K, CMC4, USP14, SPOUT1,
LMNB1, SSBP1, FBP2, PPARD, NUP160, PPFIA4, NDUFS8, CADM3, CAND2, GATA2, BANF1, APOBEC3C, PAX7, SSTR4, NRL, SREK1IP1, CADPS, COPS3, BTBD7, GPR32, ASIC2, DNMT3L, CCDC33, DCAF1, SMIM7,
MYH15, NSL1, ALCAM, OR7E19P, HOXB8, RUNX1T1, OTUD7B, UBASH3A, DLX6, AP1S1, SCNN1B, TNFAIP2, SERPINB13, TBC1D29P, TGFB1I1, UBE2W, F2RL2, PLCH1, PRDM11, NUP88, PNISR, SPATA20, RDH8, KIAA0087, GRIP1,
CAV3, GNAI1, METAP2, ITGAM, ANP32E, ADRB3, C1orf159, PPP1R2C, DPYSL2, RPLP0, GNAI3, NMRK2, CACNA1F, PIK3C2A, FSTL4, CABP1, HACD1, ADRB1, ACE2, PACSIN3, ARHGAP11A, WDR70, KCNH1, FEN1, MECP2,
GARNL3, BFSP1, TYMS, GUK1, RPS10, URB2, ATR, MCHR1, SCAF11, ZMYM2, AASS, GABARAPL3, LRRC40, CDC45, ATG3, PCDHA5, MAGT1, MRTO4, CDK4, BRCA2, SYP, UTF1, NMUR1, LRRC37A4P, GTF2A2,
EIF4EBP1, FECH, CCNB1, GPR25, IMPG2, NEUROD6, B4GALT7, LOC100130354, ITGAE, NECAP1, EN2, EMC9, WDR4, GRM8, GINS4, PTTG3P, TRIM27, MCUR1, TLN2, CEP41, CPLANE1, IL21R, CDX4, TRPM2, GMPS,
PPP2R5D, ZFR2, TRMT61A, LSM12, NSG2, FERRY3, IGL, HSD17B14, HCN2, TRAF3, IRF1, MANBA, NRXN1, RECK, RIC3, CDC20, RPS23, LPAL2, H1-2, FOXD3, ANKRD53, DENND4B, ZNF384, PRDM9, C12orf43,
ATMIN, TBCE, TNFRSF10D, SOX1, GLRA1, MKKS, GBX1, CUL2, GDF9, MKLN1, ANKRD2, SRRD, NCK2, TTLL5, CACNA1S, NUDT11, TNFRSF25, ZNF770, EFCC1, MRS2, MIR622, POLD3, MAP1LC3C, ATP7A, SRP19
